Set: CPC006 SW948 6H-imd 0354-10.0
Species: Homo sapiens
Database: Enrichr library LINCS L1000 Chem Pert
Set type: genes differentially expressed after treatment with a drug or compound
Resource: https://clue.io/

Up-regulated or higher (64):
ABCB8 ACTG1 ADH5 ADRA2A APC APOE ARHGAP19 ASAP2 ASB4 ASMT ASRGL1 ATP11A ATP6V1E1 BET1 CALU CARMIL1 CAT CCL25 CDC40 CDHR1 CEP72 CLDN18 COL1A1 COTL1 CRISP1
DNAH9 DUT EIF2B3 ERLIN1 FBXO9 FMO2 GYS1 H4C3 HAUS5 HUS1 IL22RA1 IMPG1 INHBE INTS3 JUN KDM4A KIF5C MEIS3P1 MTMR7 MVB12B NBR1 NOTCH1 NOX4 PATJ PKP3
PLCE1 PPFIBP2 PPIA PRPF18 RPAIN SH3BP5 SNCA SPACA9 SYK TRIM13 UBE2C UBQLN2 UTP14A WWC2

Down-regulated or lower (54):
- ADRA1A (adrenoceptor alpha 1A)
- AGGF1 (angiogenic factor with G-patch and FHA domains 1)
- BMP1 (bone morphogenetic protein 1)
- C6orf62 (chromosome 6 open reading frame 62)
- CASQ2 (calsequestrin 2)
- CD300A (CD300a molecule)
- CD7 (CD7 molecule)
- CDKN1A (cyclin dependent kinase inhibitor 1A)
- CDSN (corneodesmosin)
- CENPC (centromere protein C)
- CHL1 (cell adhesion molecule L1 like)
- CHST3 (carbohydrate sulfotransferase 3)
- COPB2 (coat protein complex I subunit beta 2)
- CORIN (corin, serine peptidase)
- CPE (carboxypeptidase E)
- CRYBB1 (crystallin beta B1)
- DDX19A (DEAD-box helicase 19A)
- DFFB (DNA fragmentation factor subunit beta)
- DLG1 (discs large MAGUK scaffold protein 1)
- DNAJC4 (DnaJ heat shock protein family (Hsp40) member C4)
- DRICH1 (aspartate rich 1)
- EML3 (EMAP like 3)
- EPAS1 (endothelial PAS domain protein 1)
- ERBB3 (erb-b2 receptor tyrosine kinase 3)
- FBN1 (fibrillin 1)
- FGF2 (fibroblast growth factor 2)
- FRS3 (fibroblast growth factor receptor substrate 3)
- GABRR2 (gamma-aminobutyric acid type A receptor subunit rho2)
- GATA2 (GATA binding protein 2)
- HFE (homeostatic iron regulator)
- HSPA1A (heat shock protein family A (Hsp70) member 1A)
- HSPH1 (heat shock protein family H (Hsp110) member 1)
- KDSR (3-ketodihydrosphingosine reductase)
- MACF1 (microtubule actin crosslinking factor 1)
- MAPKAPK5-AS1 (MAPKAPK5 antisense RNA 1)
- MELK (maternal embryonic leucine zipper kinase)
- NPEPL1 (aminopeptidase like 1)
- OSER1 (oxidative stress responsive serine rich 1)
- PKLR (pyruvate kinase L/R)
- POP4 (POP4 ribonuclease P/MRP subunit)
- QTGAL (queuosine-tRNA galactosyltransferase)
- RFPL2 (ret finger protein like 2)
- RPL18 (ribosomal protein L18)
- RPL39L (ribosomal protein L39 like)
- SLC3A2 (solute carrier family 3 member 2)
- SMNDC1 (survival motor neuron domain containing 1)
- SNTB2 (syntrophin beta 2)
- SOX11 (SRY-box transcription factor 11)
- SPINK2 (serine peptidase inhibitor Kazal type 2)
- VCAN (versican)
- WNT6 (Wnt family member 6)
- XBP1 (X-box binding protein 1)
- ZMYM2 (zinc finger MYM-type containing 2)
- ZSWIM1 (zinc finger SWIM-type containing 1)
